Azithromycin-50 mg/kg in Water-Rat-Liver-1d
Rattus norvegicus, Enrichr library DrugMatrix

Set type: genes differentially expressed in rat or human cells and tissues after a compound
Resource: https://ntp.niehs.nih.gov/drugmatrix/

Up-regulated or higher (320):
A2m, Abhd14b, Abhd8, Abi1, Acaa1b, Acadl, Acadm, Acsl4, Adh1c, Adh4, Adi1, Adprs, Aif1, Ak3, Akr1c14, Alad, Alb, Amacr, Amfr, Apoa2, Apoe, Arf4, Arf5, Arl1, Asgr2,
Aspg, Tat, Atp5f1c, Baat, Babam2, Baz1b, Bcas2, Bet1, Bnip1, Bri3, Bsg, C4bpa, C5h1orf210, C5h1orf50, C8b, C9, Ca3, Cbr4, Ccs, Cd302, Cdc42, Cdh1, Ces1c, Ces1e, CES5,
Churc1, Ciapin1, Cib1, Clk4, Clpp, Clu, Cnn3, Col18a1, Copb2, Cox14, Cox17, Cox19, Cox7b, Cpb2, Cpn1, Cpq, Cpt1a, Csde1, Cstb, Ctsl, Ctss, Cyb5a, Cyp17a1, Cyp1a2, Cyp2a2,
Cyp2c11, Cyp2c6, Cyp2e1, Cyp51, Cyp7a1, Decr1, Depp1, Desi2, Dhrs1, Dio1, Dnajb9, Dnajc15, Dnajc3, Uox, Dpyd, Dpys, Dram2, Dynll1, Ehhadh, Eif2s1, Eif2s2, Eif3g, Eif3h, Eif4a1, Enpp2,
Erlin1, Erp29, F5, Fabp7, Fcf1, Fcna, Fh, Fkbp11, Fmo1, Fmo3, Fmo5, G6pd, Gadd45gip1, Gc, Gdf15, Gemin6, Glyatl2, Gpat4, Grpel1, Gss, Gsta2, Gsta3, Gstp1, Gtf2b, Gys2,
Haao, Hacl1, Hadh, Hand1, Hcfc1r1, Hddc2, Herpud1, Higd2a, Hoga1, Hpn, Hprt1, Hsd17b2, HSD3B, Hspa8, Iah1, Id3, Igfbp3, Inmt, Ipo7, Isoc2b, Jade1, Jtb, Kansl2, Khk, Klf15,
Pnp, Klkb1, Lamtor1, Lamtor4, LOC679725, Lrp1, Lrpap1, Lsr, Lyve1, Manf, Map2k5, Masp2, Mat1a, Mbl1, Mcee, Minpp1, Mmp14, Mrnip, Mrpl28, Mrpl43, Mrps11, Mrps24, Mrps25, Mrps31, Msmo1,
Msrb1, Mtarc1, Mtarc2, Mtch2, Myd88, Naxe, Ndufb11, Ndufb8, Nedd8, Nipsnap1, Nit1, Nit2, Nme1, Nme3, Npc2, Npm1, Nr1i2, Nsa2, Nudt21, Oas1k, Orm1, Ostf1, Otc, Pah, Pbld1,
Pebp1, Pemt, Pfdn1, Pfkfb1, Pgrmc1, Pi4kb, Pigu, Pip4p1, Pkp2, Plac8, Plau, Plg, Pnpla2, Polg2, Polr2i, Pon1, Ppif, Ppp1ca, Ppp1cc, Prdx2, Prdx4, Prkd3, Proc, Prodh2, Prph,
Psma4, Psmb3, Psmb7, Psmd13, Psmd6, Psme1, Ptgr1, Puf60, Pxmp2, Rarres2, Rbm25l1, Rcl1, Rdh11, Rdh7, Reln, Rnaset2, Rnd2, Rnf128, Rnls, Rpl10a, Rpl18, Rps11, Rps15, Rps20, Rps3a,
Rps6, Rraga, RT1-Da, S100b, Sar1b, Sc5d, Sdc2, Sdf2l1, Sds, Selenop, Selenow, Serp1, Serpina3m, Serpina3n, Serpind1, Serping1, Sertad1, Sfr1, Shmt2, Slc10a1, Slc22a7, Slc2a2, Slc37a4, Slc38a3, Slc7a7,
Slc7a9, Smim14, Snrnp25, Snx33, Sod1, Sparc, Srsf5, Stat2, Stmp1, Sult1b1, Sult2a1, Swi5, Tbca, Timm13, Timm17a, Tmem126a, Tmem14c, Tmem176a, Tmem256, Tmt1a, Tor1a, Tpsb2, Tst, Txnip, Tyrobp,
Ubl4a, Ugdh, Ugt2b15, Unc50, Unc5a, Ung, Urah, Use1, Uso1, Usp18, Usp2, Usp3, Uxt, Vamp4, Vps29, Washc3, Wfdc2, Yipf1, Yipf5, Zeb1

Down-regulated or lower (280):
Ran, Hhex, Popdc2, Wbp1l, Chpt1, SULT1C1, Arhgef19, Pgk1, Hmgn1, Spp2, Maob, Tcp1, Pgam1, Enpp3, Csrp1, Txn1, Mal2, Sec11c, Nrep, Lypla1, Sdhb, Acsl3, Phb2, Icam1, Tmed9,
Sypl1, Secisbp2l, Sumo3, Gdi2, Carhsp1, G3bp2, Abcc6, Tmed7, C2, Irf2bpl, Tsen34, Dnpep, Bkgd, Psmd2, Nfatc4, Pabir1, Kynu, Psma6, Vtn, Esd, Ephx1, Mrps7, Acsl1, Adora3, Rps17,
Sert1, Rpl12, Shfl, Gnmt, Mif, Pon2, Perp, Gck, Ndfip1, Ei24, Auh, Thada, Alcam, Atp2b1, Prelid1, LOC120101643, Selenoi, Tmem183a, RGD1564906, Chchd3, Tagln2, Nlgn2, Rab5if, Rpl10, Pgap6,
Gamt, Vegfa, Cops2, Fahd2a, Rbp1, Pklr, Nipsnap3a, Ninj1, Cops9, Adipor2, Mgat3, Ppp1r3c, Reep6, Serpina3c, Slc22a1, Pcca, Ddc, Mst1, Slc38a2, Btf3, Cp, Tm4sf4, Dgat2, Insig2, Tubb4b,
Cyp3a18, Glod5, Smad5, Me1, Nnt, Tmem205, Rpsa, Hspa5, Ppp1cb, Hao2, Cyp3a23-3a1, Itih4, Itih3, Ccl6, Fads1, Pts, Atp6ap2, Aldh6a1, Uqcrh, Hmga2, Tacr1, Ghdc, Clpx, Cox5a, Isca2,
Nqo1, Lgals8, G6pc1, Stmn1, Gk, Irak1, Atp5mc3, Psma5, Mrpl15, Litaf, Rpl29, Akr1a1, Fetub, Ahcy, Mrfap1, Vps51, Ibsp, Pex13, Cdo1, Selenof, Eci3, Ndufb10, Pck1, Stac3, Arap1,
Rnase4, Ttn, C1qbp, Hp, Vrk3, UGT1A6, Cth, Cavin3, C5l1, Apoc1, Kdelr2, Abcb11, Mrps33, Anapc5, Fabp1, Sult1e1, Tsku, Tmem9b, Fyttd1, Capn15, Upb1, Bmal1, Cdc50a, Acaa2, Apoa1,
G0s2, Pdia5, Vdac2, Slc25a30, Tmed2, Sqor, Ethe1, Atp5f1a, Fasn, Eif4g2, Crot, Rai14, Pecr, Lamp2, Rbis, Kank1, Tfrc, Pex5, Uqcrc2, Zfand6, Slco1a1, Diaph1, Tpt1, Lypla2, Ubl3,
Atp5mc1, RGD1565157, Sephs2, Ugp2, C3, Cyp2c22, Grhpr, Hrg, LOC120102456, Apoa5, Stt3b, Lcat, Sigmar1, Rcbtb2, Chka, Srd5a1, St3gal6, Tars1, Nfe2l2, Avpr1a, Ndufs2, Ankrd13c, Plbd2, Acly, Osgin1,
Hibadh, Adtrp, Ldhal1, Znrf1, Tgoln2, Slc19a2, Rps8, Gstt3, Gbe1, Peli1, Psmb4, Vdac3, Ndufv2, Macrod1, Pnrc1, Pcbp1, Pacc1, Prdx1, Azgp1, Suclg1, Dusp3, Notch2, Comt, Ldha, Tsc22d1,
Hnrnpm, Rpl23, Myh9, Marchf6, Smpd1, Mdh2, Zfhx4, Cxxc5, Dhtkd1, Gckr, Ppa1, Asgr1, Gstm1, RGD1309362, Kcna2, Fth1, Emc10, Aldh3a2, Rida, Rrp7a, Nt5e, As3mt, Akr7a3, Mrps5, Nme2,
Pigr, Snw1, Bckdhb, Cbs, Sdf4
